# CB-97-LV32_1uM

Organism: Homo sapiens
Source: Harmonizome dataset NIBR DRUG-seq U2OS MoA Box Gene Expression Profiles
Set type: drug perturbation
Association: gene-drug perturbation associations by differential expression of gene following drug perturbation
Measurement: gene expression by RNA-seq

Dose=1uM, Piperine, MAO-B Inhibitors;MAO-A Inhibitors;ACAT Inhibitors targeting MAOA, MAOB, ACAT1 (Novartis, 638024)

Increased expression (21):
- RHOG (ras homolog family member G)
- PKIG (cAMP-dependent protein kinase inhibitor gamma)
- RNF181 (ring finger protein 181)
- CDC20 (cell division cycle 20)
- EIF4EBP1 (eukaryotic translation initiation factor 4E binding protein 1)
- SSR4 (signal sequence receptor subunit 4)
- MZT2A (mitotic spindle organizing protein 2A)
- APRT (adenine phosphoribosyltransferase)
- S100A6 (S100 calcium binding protein A6)
- NCAPD2 (non-SMC condensin I complex subunit D2)
- MBD3L5 (methyl-CpG binding domain protein 3 like 5)
- HSPB1 (heat shock protein family B (small) member 1)
- SCAND1 (SCAN domain containing 1)
- BLVRB (biliverdin reductase B)
- LMNA (lamin A/C)
- ZNF354A (zinc finger protein 354A)
- NDUFA3 (NADH:ubiquinone oxidoreductase subunit A3)
- SNRPB (small nuclear ribonucleoprotein polypeptides B and B1)
- MZT2B (mitotic spindle organizing protein 2B)
- SNU13 (small nuclear ribonucleoprotein 13)
- PAFAH1B3 (platelet activating factor acetylhydrolase 1b catalytic subunit 3)

Decreased expression (19):
RNMT RPS20 RPS12 SOAT1 CEP41 GCN1 TMEM185B PCBP1 RAN PRKDC APPBP2 HNRNPAB HLA-B SH3BGRL RNF135 CFAP20 DIS3L RPS23 BMP1

Link: https://pubchem.ncbi.nlm.nih.gov/compound/638024
